Organism: Homo sapiens
Source: Harmonizome dataset LINCS L1000 CMAP Signatures of Differentially Expressed Genes for Small Molecules
Set type: small molecule perturbation
Association: gene-small molecule associations by differential expression of gene following small molecule perturbation
Measurement: gene expression by L1000 assay

Increased expression (187):
1060P11.3, AARS1, ADGRG1, ALAS1, AMIGO2, AREG, ARG2, ARHGEF2, ARNT2, ASNS, ASS1, ATF3, ATF4, BEX4, BTG1, CA2, CARS1, CBLB, CBS, CCDC85B, CCNG2, CCPG1, CD24, CD55, CDH1,
CDK14, CDKN1A, CEACAM5, CEACAM6, CEACAM7, CEBPB, CEBPG, CES2, CHGB, CIRBP, CLCA4, CLDN3, CLDN7, CPE, CTBP2, CTH, CXCL2, CXCL3, CXCL5, CXCL8, DDIT3, DDIT4, DENND1B, DEPP1, DNAJB9,
DYRK3, EDN3, EGFR, EIF2AK3, EIF2S2, ENTPD1, EPAS1, EPRS1, FBN2, FKBP11, FTH1, FUT1, GADD45A, GAGE3, GALC, GARS1, GDF15, GFPT1, GOLGA8H, GOT1, GRB10, GTPBP2, GUSBP11, H1-0, H1-2,
H2AC6, H2BC21, H2BC8, HBP1, HERPUD1, HMOX1, HSPA13, HSPA5, HYOU1, IFI27, IFNGR1, IFRD1, IGF2R, IGKV4-1, IGL, IGLJ3, IRF9, ISG20, JCHAIN, KDM7A, KRT23, LARP6, LCN2, LGALS4, LIMCH1,
LRP10, LRRC8D, MAFF, MAGED2, MAP1LC3B, MARS1, MKNK2, MMP1, MTHFD2, MXI1, MYO6, NFIL3, NIBAN1, NIT1, NT5E, NUCB2, NUPR1, OLFM4, OSBPL10, PAPSS2, PCK2, PCSK1N, PEG10, PHGDH, PIP5K1B,
PNRC1, POLD4, PROM1, PRSS2, PSAT1, PTP4A1, PTPRG, RAP1GAP, RBCK1, REG1A, RFNG, RGS5, RIOK3, RND3, RNF19B, RPS6KA2, RRBP1, SAMSN1, SARS1, SAT1, SCG5, SCGB1D2, SEL1L, SEL1L3, SELENBP1,
SERPINI1, SGCE, SHMT2, SLC1A4, SLC38A1, SLC38A2, SLC3A2, SLC7A1, SLC7A11, SLC7A5, SNHG32, SPINT2, SRGN, SST, STC2, TARS1, TCEA1, TFPI2, TMEM176A, TMEM176B, TRIB3, TSPAN31, TST, UPP1, VCAM1,
VEGFA, WARS1, WDR13, WDR45, WIPI1, WSB1, XBP1, XPOT, YARS1, YPEL5, ZFP36, ZSCAN18

Decreased expression (152):
ABHD2, ACOT7, ADH5, AK4, ANXA5, AP1S2, ASF1B, ATAD2, AURKB, B3GNT1, BID, BIRC5, BLMH, CAV1, CBR3, CCNA2, CCND1, CCND3, CCNE2, CCNF, CDC25A, CDC6, CDCA4, CDH2, CDK2,
CDKN3, CENPN, CENPU, CEP55, CHEK1, CLEC11A, CLEC2B, CRIP1, CRYZ, CYFIP1, DBI, DHFR, DICER1, DKC1, DKK1, DLGAP5, DNAJA1, DNAJC9, DNM1, DTL, EGR3, ENO1, ERAP2, FASN, FEN1,
G3BP1, GAL, GAS2L1, GGCT, GINS1, GINS2, GLUL, H4C3, HADH, HELLS, HNRNPD, HOXA10, HOXC6, HP, HPRT1, HSPA1A, HSPB8, ICMT, ID2, KIF20A, KPNB1, LGALS3BP, LIG1, LMNB1, MAD2L1,
MCAM, MCM10, MCM2, MCM3, MCM4, MCM5, MCM6, MCM7, MKI67, MLANA, MLLT11, MREG, MTHFD1, MYBL2, NCAPD3, NCAPG, NCAPH, NME4, NPY, OLFM1, PAICS, PBK, PCLAF, PCNA, PIK3R1,
PMEL, PPIF, PPIH, PRC1, PRKCH, PRMT1, PTDSS1, PTMA, PURA, RAD51, RBP4, RBPMS, RFC3, RRM1, RRM2, S100A10, SEPTIN8, SFPQ, SHCBP1, SKP1, SKP2, SMC2, SNRNP25, SNRPD1, SORD,
SOX4, SPC25, SPR, SRSF1, SRSF2, SRSF7, STMN1, SUV39H1, SYNCRIP, SYNM, TACC3, TAGLN2, TFDP1, TK1, TMEM14A, TMPO, TRIP13, TUBB, TUBB4B, TYMS, TYRP1, UBE2S, UBR7, UNG, VRK1,
ZBTB18, ZWINT

Set: BRD-K64642496_-666_PC3_24.0_h_40.0_um
